POLR2A
Homo sapiens, Harmonizome dataset LINCS L1000 CMAP CRISPR Knockout Consensus Signatures

polymerase (RNA) II (DNA directed) polypeptide A, 220kDa. This gene encodes the largest subunit of RNA polymerase II, the polymerase responsible for synthesizing messenger RNA in eukaryotes. The product of this gene contains a carboxy terminal domain composed of heptapeptide repeats that are essential for polymerase activity. These repeats contain serine and threonine residues that are phosphorylated in actively transcribing RNA polymerase. In addition, this subunit, in combination with several other polymerase subunits, forms the DNA binding domain of the polymerase, a groove in which the DNA template is transcribed into RNA. [provided by RefSeq, Jul 2008] (NCBI Entrez Gene Database, 5430)

Link: https://ncbi.nlm.nih.gov/gene/5430
Set type: gene perturbation
Association: gene-gene associations by differential expression of gene A following perturbation of gene B
Measurement: gene expression by L1000 assay

Increased expression (250):
CA2, ARID4A, TNC, PRDX2, DNAJA3, LTF, IGFBP5, CPVL, CXCL12, TMSB15A, SELENOP, OLFM1, HBB, CXCL14, BEX1, GATM, TFF3, NUSAP1, RPA3, MAP7, MMP9, HP, DHFR, GLTP, SDC2,
DUT, RBM3, SLC4A4, GANAB, ARG1, ANXA6, LMNB1, GRIA2, PCSK1, AOX1, CHI3L1, NUCKS1, FGFR3, BIRC5, GLUL, ICMT, PBX1, TFDP1, ADH1C, SORD, PRC1, RAD23B, HOXC6, ZDHHC6, GINS1,
INSM1, ADAT1, CALD1, NR2F2, NRN1, FADS1, PRKD3, TYRP1, HSD17B6, TMX1, INSIG1, CYP2E1, GCK, LIG1, ESR1, PTPRN2, PCNA, PXMP2, CDCA4, PSRC1, CRIP2, MMP12, FCGBP, CNR1, TRMT5,
ILK, SLC44A4, THYN1, FGL2, MS4A4A, PRMT1, ACTN1, PLA2G2A, ASF1B, SKAP2, CEACAM8, ENO2, SLC26A2, LYZ, ASCL1, FCER1A, RPS4Y1, ADAM28, MPZL2, LGR5, SRSF1, KIF15, IDH2, EXPH5, KCND3,
CCNE2, PLSCR4, ACKR3, CYP4F3, ACYP2, GBE1, RRM1, TRAPPC3, C7, ITGB3BP, UAP1, SPINK5, PCLAF, HADHA, THAP12, PAH, CP, ANPEP, COPS7A, KIF1B, ALDOC, NCAPG2, SOX11, RMI1, CD300A,
ATG5, DPYD, SLC39A8, AMD1, NDRG2, PDZK1, MIS18A, TACC1, PLPBP, PRPF19, MTHFD1, TMEM158, POLE2, LBR, MREG, GAS1, FMO3, MNDA, TXLNA, B3GNT1, SELL, PDIA3, TFF1, DHCR7, IGFBP2,
SYNE2, GINS2, ITGAE, NHERF1, SCAMP1, WFDC2, DEFA4, FAM171A1, PSMC3, PITX1, IGSF6, SERPINF1, GET1, H2AZ1, RAPSN, CCL19, EFHC2, RAB27A, GUCY1B1, NNMT, SKP2, FEN1, CLCA4, DIRAS3, NPL,
MCM2, HMGN5, ZWINT, OIP5, ARPP19, SELENOW, CD164, IMPA2, MMP8, MSMO1, ETS2, SIVA1, ST3GAL6, DNASE1L3, GCH1, CASP1, NPM3, HPF1, LGALS13, ATP1A1, SLC9D1, TOX3, P4HB, CCNA2, FABP7,
ZNF274, CD59, PCK1, PURA, GCA, IQGAP2, KCNE4, NR3C2, NFASC, ATF1, LRIF1, HMGB2, RDX, PACSIN3, RAB25, HS3ST1, ZW10, MCF2L, SELENOT, ACAT2, MSX1, ALCAM, VBP1, MS4A6A, B3GNT2,
PPA2, EDN3, RPRD1A, ADAMDEC1, CLIC2, TMEM109, LSM3, ELP5, OAZ2, PRMT2, CPQ, TOP2A, SLC47A1, GUCY1A1, NDN, PRRX1, GRHL2, CD200, CEACAM5, HDAC6, MAD2L1, BCL2A1, PLG, CSRP3, BEX3

Decreased expression (250):
HSPA1A, CHAC1, TM4SF1, CDKN1A, ISG15, IFI27, IFI6, GPRC5A, MX1, KRT14, APOD, LGALS3BP, IER5, SMAD3, PLAAT3, IFIT1, BIK, PEG10, CRYAB, TNFRSF10B, INPP4B, LCN2, ASS1, ANXA1, MYOF,
SIRT3, ECM1, ASNS, IFIT3, UPP1, HERC6, KLK11, AKR1C2, JCHAIN, IGF2BP3, TFPI2, TRIM22, MET, HSPA6, SPINK1, IGFBP6, TIPARP, S100A10, KLK10, PLK2, H2AC6, IFI44L, OAS1, CFD, SERPINB2,
PLXNB2, HSPH1, AKR1C1, BMP2, PTN, WARS1, PRSS23, AKR1B10, SULT1C2, AMIGO2, LAMB1, STC2, SPATA20, CKM, AKR1C3, ISG20, NUDT9, RELB, ATF3, VAMP8, OASL, PARP12, IRF7, AGRN, SEMA3C,
IL1B, XIC, S100A11, MBOAT7, UBE2L6, SQSTM1, FKBP11, IFI35, OFD1, RBM47, MZB1, DDIT3, SFRP4, SLC2A6, ANXA4, AMOTL2, COL5A2, TYMP, YBX3, MVP, CARD10, H2BC12, HSPB8, CCN2, OSR2,
SPATS2L, ITGAV, CX3CR1, HK1, GADD45A, DHRS2, PDZK1IP1, RNF128, CYP1B1, IL32, OAS2, PPARG, CFB, IFIH1, CCL20, SPR, OAS3, LAMC2, AMDHD2, TSPAN15, TRIB3, BCL3, RTN2, EGR1, VGLL4,
TTC39A, RABAC1, PPP1R15A, DNAJB2, RPS27L, TNNC2, DNAJB1, IFI44, TAX1BP3, NEU1, IFIT2, PHLDA3, LPIN1, LAMB3, FXYD5, MINK1, JUP, KCNJ16, GPRC5B, SYNGR3, IPO13, ABHD4, FN1, KRT18, SP100,
POLDIP2, SPOCK1, SUPV3L1, TNNC1, TNNT1, GDF15, RAB9A, COL16A1, RHBDF2, SGCE, FHL2, RFTN1, CRYBG1, H2BC5, RHBDF1, GRK5, CLCN4, GRN, YPEL5, FAM110B, KLHL24, VTCN1, FBLN1, CALB1, ZNF706,
RIGI, USP18, AVPI1, TGFA, SLC16A5, EFNA1, HGD, IRF9, NPC1, ADIRF, SRPX, NADSYN1, PIEZO2, FOXF2, LIF, MYBPC1, NVL, EPS8L2, PSMB8, OSBPL9, PHLDA2, MID1, PLOD3, RIN2, OLFML2A,
TNFSF9, GCNT3, GGT1, TGIF1, ATF4, RGS3, IGF1R, IGF2R, TAP1, SLC3A2, SCPEP1, MATN2, SERPINH1, UGDH, COL14A1, GATA6, RCBTB2, SAMD9, BIN1, RRAS, SEC31A, ZBED2, DSP, HMOX1, DIPK1A,
TIMP1, GRINA, CTSL, MXRA7, NUDT4, CRISPLD2, AREG, NID2, ITGA3, CD70, PIK3IP1, WDR45, KLHL41, PFKM, AKR1B1, DUSP6, BLNK, OGN, RGS20, CYP24A1, ITSN2, IGLL1, RALA, GOLGA8H, ANKRD28
